Set: FIPI HCl
Species: Homo sapiens
Database: Enrichr library Proteomics Drug Atlas 2023
Set type: proteins whose abundance changes after treatment with a compound
Resource: https://www.nature.com/articles/s41587-022-01539-0

Up-regulated or higher (148):
- FKBP1A (FKBP prolyl isomerase 1A)
- STMN2 (stathmin 2)
- ACAT2 (acetyl-CoA acetyltransferase 2)
- ELF3 (E74 like ETS transcription factor 3)
- RERE (arginine-glutamic acid dipeptide repeats)
- KDM3A (lysine demethylase 3A)
- SMAD3 (SMAD family member 3)
- PHLDA1 (pleckstrin homology like domain family A member 1)
- FBXL17 (F-box and leucine rich repeat protein 17)
- SEMA7A (semaphorin 7A (JohnMiltonHagen blood group))
- RHOB (ras homolog family member B)
- FN1 (fibronectin 1)
- TMEM200A (transmembrane protein 200A)
- APOL2 (apolipoprotein L2)
- SQSTM1 (sequestosome 1)
- ERO1B (endoplasmic reticulum oxidoreductase 1 beta)
- SCD (stearoyl-CoA desaturase)
- UBE2G2 (ubiquitin conjugating enzyme E2 G2)
- RIPOR1 (RHO family interacting cell polarization regulator 1)
- ENO2 (enolase 2)
- UNC80 (unc-80 subunit of NALCN channel complex)
- SDCBP (syndecan binding protein)
- ALDOC (aldolase, fructose-bisphosphate C)
- CASKIN1 (CASK interacting protein 1)
- NFIA (nuclear factor I A)
- ATOX1 (antioxidant 1 copper chaperone)
- TAF1B (TATA-box binding protein associated factor, RNA polymerase I subunit B)
- MSMO1 (methylsterol monooxygenase 1)
- SMAD2 (SMAD family member 2)
- TAX1BP1 (Tax1 binding protein 1)
- RNF149 (ring finger protein 149)
- OTUB2 (OTU deubiquitinase, ubiquitin aldehyde binding 2)
- BRCA2 (BRCA2 DNA repair associated)
- PLPP2 (phospholipid phosphatase 2)
- ZNF503 (zinc finger protein 503)
- LSS (lanosterol synthase)
- CCDC127 (coiled-coil domain containing 127)
- CACNA2D2 (calcium voltage-gated channel auxiliary subunit alpha2delta 2)
- APOE (apolipoprotein E)
- RETSAT (retinol saturase)
- UBN1 (ubinuclein 1)
- MYO3A (myosin IIIA)
- ADGRF1 (adhesion G protein-coupled receptor F1)
- ALDH1A3 (aldehyde dehydrogenase 1 family member A3)
- GDF15 (growth differentiation factor 15)
- ABCA13 (ATP binding cassette subfamily A member 13)
- TMEM135 (transmembrane protein 135)
- NRIP1 (nuclear receptor interacting protein 1)
- TPM3 (tropomyosin 3)
- WNT16 (Wnt family member 16)
- TMT1A (thiol methyltransferase 1A)
- NPM3 (nucleophosmin/nucleoplasmin 3)
- NR3C1 (nuclear receptor subfamily 3 group C member 1)
- IFITM3 (interferon induced transmembrane protein 3)
- RAB27B (RAB27B, member RAS oncogene family)
- STEAP2 (STEAP2 metalloreductase)
- DHCR24 (24-dehydrocholesterol reductase)
- OPTN (optineurin)
- CKS1B (CDC28 protein kinase regulatory subunit 1B)
- METAP1 (methionyl aminopeptidase 1)
- SUPT3H (SPT3 homolog, SAGA and STAGA complex component)
- IFNGR1 (interferon gamma receptor 1)
- IDI1 (isopentenyl-diphosphate delta isomerase 1)
- PFKFB1 (6-phosphofructo-2-kinase/fructose-2,6-biphosphatase 1)
- TGFB1I1 (transforming growth factor beta 1 induced transcript 1)
- NQO1 (NAD(P)H quinone dehydrogenase 1)
- RPS27A (ribosomal protein S27a)
- RBMS1 (RNA binding motif single stranded interacting protein 1)
- FDFT1 (farnesyl-diphosphate farnesyltransferase 1)
- SERPINC1 (serpin family C member 1)
- NCOA4 (nuclear receptor coactivator 4)
- PCDH1 (protocadherin 1)
- CPOX (coproporphyrinogen oxidase)
- LCMT2 (leucine carboxyl methyltransferase 2)
- USP48 (ubiquitin specific peptidase 48)
- TPM4 (tropomyosin 4)
- GTSF1 (gametocyte specific factor 1)
- IFI30 (IFI30 lysosomal thiol reductase)
- ACSS2 (acyl-CoA synthetase short chain family member 2)
- S100A16 (S100 calcium binding protein A16)
- FADS1 (fatty acid desaturase 1)
- SERINC3 (serine incorporator 3)
- TTLL4 (tubulin tyrosine ligase like 4)
- PTPRS (protein tyrosine phosphatase receptor type S)
- CD63 (CD63 molecule)
- PFKFB4 (6-phosphofructo-2-kinase/fructose-2,6-biphosphatase 4)
- BTBD3 (BTB domain containing 3)
- MCRIP1 (MAPK regulated corepressor interacting protein 1)
- CKS2 (CDC28 protein kinase regulatory subunit 2)
- NBR1 (NBR1 autophagy cargo receptor)
- CYP51A1 (cytochrome P450 family 51 subfamily A member 1)
- KMT5B (lysine methyltransferase 5B)
- ZFP90 (ZFP90 zinc finger protein)
- TJP1 (tight junction protein 1)
- EEF1A1 (eukaryotic translation elongation factor 1 alpha 1)
- ALPK3 (alpha kinase 3)
- SLC38A9 (solute carrier family 38 member 9)
- MVK (mevalonate kinase)
- MBOAT2 (membrane bound glycerophospholipid O-acyltransferase 2)
- TMEM263 (transmembrane protein 263)
- LAMA3 (laminin subunit alpha 3)
- NDFIP2 (Nedd4 family interacting protein 2)
- DGKD (diacylglycerol kinase delta)
- TRIM2 (tripartite motif containing 2)
- FRRS1 (ferric chelate reductase 1)
- HMGCS1 (3-hydroxy-3-methylglutaryl-CoA synthase 1)
- TRIP4 (thyroid hormone receptor interactor 4)
- LGALS1 (galectin 1)
- RASSF2 (Ras association domain family member 2)
- GNA13 (G protein subunit alpha 13)
- DBI (diazepam binding inhibitor, acyl-CoA binding protein)
- KHNYN (KH and NYN domain containing)
- ITM2C (integral membrane protein 2C)
- PRSS8 (serine protease 8)
- KDELR2 (KDEL endoplasmic reticulum protein retention receptor 2)
- TICRR (TOPBP1 interacting checkpoint and replication regulator)
- MAP3K9 (mitogen-activated protein kinase kinase kinase 9)
- ABLIM3 (actin binding LIM protein family member 3)
- HPCAL1 (hippocalcin like 1)
- SEC24D (SEC24 homolog D, COPII component)
- TNFRSF10D (TNF receptor superfamily member 10d)
- PLCD1 (phospholipase C delta 1)
- ZRSR2 (zinc finger CCCH-type, RNA binding motif and serine/arginine rich 2)
- DHRS3 (dehydrogenase/reductase 3)
- SUPT4H1 (SPT4 homolog, DSIF elongation factor subunit)
- PARP9 (poly(ADP-ribose) polymerase family member 9)
- MOB3A (MOB kinase activator 3A)
- HSD17B7 (hydroxysteroid 17-beta dehydrogenase 7)
- SF1 (splicing factor 1)
- LRP10 (LDL receptor related protein 10)
- MTUS2 (microtubule associated scaffold protein 2)
- ATP5PF (ATP synthase peripheral stalk subunit F6)
- PXDN (peroxidasin)
- PRAG1 (PEAK1 related, kinase-activating pseudokinase 1)
- ZFP36L1 (ZFP36 like 1 zinc finger CCCH-type)
- FGFBP1 (fibroblast growth factor binding protein 1)
- FURIN (furin, paired basic amino acid cleaving enzyme)
- SLC1A1 (solute carrier family 1 member 1)
- MT2A (metallothionein 2A)
- NDFIP1 (Nedd4 family interacting protein 1)
- CDKN1A (cyclin dependent kinase inhibitor 1A)
- APOB (apolipoprotein B)
- KDM5B (lysine demethylase 5B)
- RAB6B (RAB6B, member RAS oncogene family)
- ABLIM2 (actin binding LIM protein family member 2)
- LTBP3 (latent transforming growth factor beta binding protein 3)
- TMEM59 (transmembrane protein 59)
- NDRG1 (N-myc downstream regulated 1)

Down-regulated or lower (145):
ABHD5, ACTR1B, ADCY10, AHR, ALDH3B1, ALG14, AMOTL2, ANK2, ARHGEF3, ARID3A, ASAH1, ATP6V0D1, ATP7A, ATXN7L3B, BAK1, BCAM, BCL2L1, BRD10, CCDC82, CCN1, CD151, CENPH, CENPL, CEP128, CEP295,
CHD9, CLUH, CNOT6, COQ9, COX10, COX7A2L, CTNNAL1, DAB2IP, DEF8, DOHH, DUSP6, EIF2B4, ELK1, EME1, ERCC6, ERCC8, ERVMER34-1, F3, FAM13A, FAM161A, FBXO33, FBXO4, FSIP2, GABRQ, GALNT5,
GEMIN6, GNPTAB, GPD1, GPN2, GPR161, HECA, HMGCR, HNRNPK, IFRD1, KIF18B, KLHL18, KMT2B, LAMA1, MAPDA, MAST1, MB21D2, MCM8, MIER2, MISP, MKS1, MRPL30, MYC, NAA20, NEBL, NTSR1,
ODC1, PACC1, PACS2, PAQR4, PEX5, PIP5K1A, PKD2, PLA2G15, PLIN2, PPP2CA, PPRC1, PPTC7, PRKCQ, PRMT9, PSMB10, RARA, RASSF1, RBBP8, RGL2, RNF145, RNF185, RPGR, RUNDC1, RXYLT1, SBF2,
SELENBP1, SEZ6L2, SIDT2, SIRT3, SLC1A3, SLC39A14, SLC43A3, SNAP47, SNTA1, SPC24, SPOP, STK17A, TAF11, TEN1, TMEM160, TMPPE, TMUB1, TNK1, TNS4, TOB2, TOR3A, TPD52L1, TPX2, TRIB1, TRIM13,
TSEN15, UBE2A, UBIAD1, UHMK1, USF1, VSIR, YBX3, ZBTB20, ZBTB39, ZBTB9, ZC3H12C, ZC4H2, ZIC2, ZNF124, ZNF217, ZNF267, ZNF367, ZNF526, ZNF593, ZNHIT2
